Organism: Homo sapiens
Source: PTMsigDB
Category: sites that change under a drug in P100 assays

Proteins with sites that go up (29):
- ZNF638 (zinc finger protein 638): S605 up
- TK1 (thymidine kinase 1): S13 up
- KDM2A (lysine demethylase 2A): S558 up
- SIPA1L1 (signal induced proliferation associated 1 like 1): S1127 up
- MPRIP (myosin phosphatase Rho interacting protein): S977 up
- GAPVD1 (GTPase activating protein and VPS9 domains 1): S466 up
- LMNB1 (lamin B1): S23 up; S393 up
- BCLAF1 (BCL2 associated transcription factor 1): S648 up; S268 up
- ARHGEF17 (Rho guanine nucleotide exchange factor 17): S546 up
- MED1 (mediator complex subunit 1): T1051 up
- MCM2 (minichromosome maintenance complex component 2): S13 up
- PUM1 (pumilio RNA binding family member 1): S209 up
- RPLP1 (ribosomal protein lateral stalk subunit P1): S104 up
- SHROOM3 (shroom family member 3): S910 up
- MARCKSL1 (MARCKS like 1): S36 up
- PIGK (phosphatidylinositol glycan anchor biosynthesis class K): S142 up
- IWS1 (interacts with SUPT6H, CTD assembly factor 1): S720 up
- PRP4K (pre-mRNA processing factor kinase PRP4K): Y849 up
- ASF1B (anti-silencing function 1B histone chaperone): S198 up
- NCOA3 (nuclear receptor coactivator 3): S857 up
- CTTN (cortactin): T401 up
- KIAA1671 (KIAA1671): S1366 up
- RSL1D1 (ribosomal L1 domain containing 1): S361 up
- A9Z1X7: S778 up
- PCM1 (pericentriolar material 1): S93 up
- VIM (vimentin): S5 up
- TLE3 (TLE family member 3, transcriptional corepressor): S217 up
- EDC4 (enhancer of mRNA decapping 4): S729 up
- RRM2 (ribonucleotide reductase regulatory subunit M2): S20 up

Proteins with sites that go down (40):
- ABCC1 (ATP binding cassette subfamily C member 1 (ABCC1 blood group)): S930 down
- ADAM9 (ADAM metallopeptidase domain 9): S758 down
- AMOTL1 (angiomotin like 1): S809 down
- ARAF (A-Raf proto-oncogene, serine/threonine kinase): S186 down
- BBX (BBX high mobility group box domain containing): S183 down
- CAP1 (cyclase associated actin cytoskeleton regulatory protein 1): T307 down
- CARHSP1 (calcium regulated heat stable protein 1): S30 down
- CCDC8 (coiled-coil domain containing 8 subunit of 3M complex): S142 down
- CDC42EP4 (CDC42 effector protein 4): S292 down
- CDK1 (cyclin dependent kinase 1): Y15 down
- CEP170 (centrosomal protein 170): S446 down
- CRTC3 (CREB regulated transcription coactivator 3): S62 down
- DNMT1 (DNA methyltransferase 1): S1105 down
- DOCK7 (dedicator of cytokinesis 7): S929 down
- EDC3 (enhancer of mRNA decapping 3): S161 down
- EEF2 (eukaryotic translation elongation factor 2): Y434 down
- EHMT2 (euchromatic histone lysine methyltransferase 2): S197 down
- EIF4ENIF1 (eukaryotic translation initiation factor 4E nuclear import factor 1): S951 down
- HSF1 (heat shock transcription factor 1): S363 down
- HSP90AB1 (heat shock protein 90 alpha family class B member 1): S255 down
- HUWE1 (HECT, UBA and WWE domain containing E3 ubiquitin protein ligase 1): S1084 down
- LMNA (lamin A/C): S22 down
- OSBPL3 (oxysterol binding protein like 3): S410 down
- PHF6 (PHD finger protein 6): S199 down; S155 down
- PHLDB2 (pleckstrin homology like domain family B member 2): S73 down
- PTDSS1 (phosphatidylserine synthase 1): S442 down
- RANBP10 (RAN binding protein 10): S386 down
- RBM25 (RNA binding motif protein 25): S677 down
- RBM26 (RNA binding motif protein 26): S127 down
- RFC1 (replication factor C subunit 1): T506 down
- RNF169 (ring finger protein 169): S247 down
- RNPS1 (RNA binding protein with serine rich domain 1): S266 down
- SETD2 (SET domain containing 2, histone lysine methyltransferase): T2056 down
- SIN3A (SIN3 transcription regulator family member A): S860 down
- SPTBN1 (spectrin beta, non-erythrocytic 1): T2187 down
- THRAP3 (thyroid hormone receptor associated protein 3): S377 down
- UBR4 (ubiquitin protein ligase E3 component n-recognin 4): S625 down
- UBTF (upstream binding transcription factor): S389 down
- WDR43 (WD repeat domain 43): S77 down
- ZNF592 (zinc finger protein 592): S1089 down

Proteins with sites that go both ways (4):
- MICAL3 (microtubule associated monooxygenase, calponin and LIM domain containing 3): S1649 down; S1221 up
- PLEC (plectin): S21 up; S4626 down
- SRRM2 (serine/arginine repetitive matrix 2): S876 down; S2702 up
- ZC3H18 (zinc finger CCCH-type containing 18): S487 down; S868 up

Signature: GSK-J4
